# BRD-K65814004_-666_HEPG2_6.0_h_10.0_um

Organism: Homo sapiens
Source: Harmonizome dataset LINCS L1000 CMAP Signatures of Differentially Expressed Genes for Small Molecules
Set type: small molecule perturbation
Association: gene-small molecule associations by differential expression of gene following small molecule perturbation
Measurement: gene expression by L1000 assay

Increased expression (96):
1060P11.3, ACTN1, AKAP12, ALDH1A3, ANXA3, AQP3, AREG, ARPP19, ATF3, ATP1B1, BACH1, BCL2A1, CCN1, CD24, CD9, CDKN1A, CHIC2, CRISP3, CTSB, CXCL13, CXCL8, DNMBP, DUSP5, DUSP6, EDN1,
EFNB2, EGFR, EGR1, EGR2, EGR3, EIF1AY, ELF1, ELF3, EPHA2, ERAP2, F2RL1, FBXO11, FHL2, FOSB, FOSL1, GEM, GRB10, HBEGF, HES1, IER2, IER3, IKZF1, INPP1, JAG1, JUN,
JUNB, KDM6B, LIF, MAFF, MBNL2, MCL1, MED13L, NAMPT, NR4A1, NR4A3, NUP58, PDGFA, PDLIM5, PDZK1IP1, PF4, PHLDA1, PHLDA2, PPBP, PPM1B, PTX3, RAB11FIP1, RCN1, RND3, S100A12, S100A8,
S100A9, SAT1, SCGB2A2, SERPINE1, SIK1, SINHCAF, SLC2A3, SMAD3, SOD2, SPATS2L, STK17A, TCIM, TCL1A, TEX10, TFF3, TNFRSF12A, WEE1, ZBTB10, ZFP36, ZFP36L1, ZNF451

Decreased expression (60):
- ADH1B (alcohol dehydrogenase 1B (class I), beta polypeptide)
- AGAP1 (ArfGAP with GTPase domain, ankyrin repeat and PH domain 1)
- ASPM (assembly factor for spindle microtubules)
- ASS1 (argininosuccinate synthase 1)
- C6orf62 (chromosome 6 open reading frame 62)
- CD99 (CD99 molecule (Xg blood group))
- CEBPA (CCAAT enhancer binding protein alpha)
- CFB (complement factor B)
- CHI3L2 (chitinase 3 like 2)
- COL1A2 (collagen type I alpha 2 chain)
- COL3A1 (collagen type III alpha 1 chain)
- COLEC12 (collectin subfamily member 12)
- CP (ceruloplasmin)
- CPE (carboxypeptidase E)
- DBI (diazepam binding inhibitor, acyl-CoA binding protein)
- DCN (decorin)
- EMP2 (epithelial membrane protein 2)
- FCGBP (Fc gamma binding protein)
- GAS1 (growth arrest specific 1)
- GJA1 (gap junction protein alpha 1)
- GOLGA8H (golgin A8 family member H)
- GPRC5B (G protein-coupled receptor class C group 5 member B)
- HMGN3 (high mobility group nucleosomal binding domain 3)
- HSPA8 (heat shock protein family A (Hsp70) member 8)
- IDH1 (isocitrate dehydrogenase (NADP(+)) 1)
- IFRD2 (interferon related developmental regulator 2)
- IL1R1 (interleukin 1 receptor type 1)
- ITM2A (integral membrane protein 2A)
- KCTD12 (potassium channel tetramerization domain containing 12)
- LPCAT1 (lysophosphatidylcholine acyltransferase 1)
- LUM (lumican)
- MAF (MAF bZIP transcription factor)
- MCAM (melanoma cell adhesion molecule)
- METTL3 (methyltransferase 3, N6-adenosine-methyltransferase complex catalytic subunit)
- MXRA5 (matrix remodeling associated 5)
- NID2 (nidogen 2)
- NTS (neurotensin)
- PAPSS2 (3'-phosphoadenosine 5'-phosphosulfate synthase 2)
- PEG3 (paternally expressed 3)
- PMP22 (peripheral myelin protein 22)
- PPP1R3C (protein phosphatase 1 regulatory subunit 3C)
- PRAME (PRAME nuclear receptor transcriptional regulator)
- PTGIS (prostaglandin I2 synthase)
- ROBO1 (roundabout guidance receptor 1)
- RPA2 (replication protein A2)
- SELENOW (selenoprotein W)
- SEMA3C (semaphorin 3C)
- SERPINF1 (serpin family F member 1)
- SKP2 (S-phase kinase associated protein 2)
- TBC1D31 (TBC1 domain family member 31)
- TES (testin LIM domain protein)
- THBS2 (thrombospondin 2)
- TRIP13 (thyroid hormone receptor interactor 13)
- TRPS1 (transcriptional repressor GATA binding 1)
- TXLNA (taxilin alpha)
- VAMP1 (vesicle associated membrane protein 1)
- WFDC2 (WAP four-disulfide core domain 2)
- WNT5A (Wnt family member 5A)
- ZFPM2 (zinc finger protein, FOG family member 2)
- ZIC1 (Zic family zinc finger 1)
